# CPC018 PHH 24H-triciribine-10.0

Organism: Homo sapiens
Source: Enrichr library LINCS L1000 Chem Pert
Set type: genes differentially expressed after treatment with a drug or compound
Resource: https://clue.io/

Up-regulated or higher (47):
- AKR1B1 (aldo-keto reductase family 1 member B)
- ALDH18A1 (aldehyde dehydrogenase 18 family member A1)
- ALG8 (ALG8 alpha-1,3-glucosyltransferase)
- ALX3 (ALX homeobox 3)
- AMDHD2 (amidohydrolase domain containing 2)
- ARHGAP35 (Rho GTPase activating protein 35)
- ARHGEF3 (Rho guanine nucleotide exchange factor 3)
- ATP2C1 (ATPase secretory pathway Ca2+ transporting 1)
- C11orf71 (chromosome 11 open reading frame 71)
- CCND1 (cyclin D1)
- CDHR1 (cadherin related family member 1)
- CEP85 (centrosomal protein 85)
- CLDN7 (claudin 7)
- DENND5B (DENN domain containing 5B)
- EDA2R (ectodysplasin A2 receptor)
- FAM149B1 (family with sequence similarity 149 member B1)
- HGD (homogentisate 1,2-dioxygenase)
- HNRNPAB (heterogeneous nuclear ribonucleoprotein A/B)
- HOXB8 (homeobox B8)
- HSPG2 (heparan sulfate proteoglycan 2)
- IRS4 (insulin receptor substrate 4)
- LMX1B (LIM homeobox transcription factor 1 beta)
- NQO2 (N-ribosyldihydronicotinamide:quinone dehydrogenase 2)
- NRG1 (neuregulin 1)
- PAIP1 (poly(A) binding protein interacting protein 1)
- PLSCR2 (phospholipid scramblase 2)
- PLSCR4 (phospholipid scramblase 4)
- PLXDC1 (plexin domain containing 1)
- PLXNA1 (plexin A1)
- PODNL1 (podocan like 1)
- PTK2B (protein tyrosine kinase 2 beta)
- RBM15B (RNA binding motif protein 15B)
- SH3BP5 (SH3 domain binding protein 5)
- SLC22A1 (solute carrier family 22 member 1)
- SLC29A1 (solute carrier family 29 member 1 (Augustine blood group))
- SLC30A10 (solute carrier family 30 member 10)
- SLC38A7 (solute carrier family 38 member 7)
- SLC3A2 (solute carrier family 3 member 2)
- SMNDC1 (survival motor neuron domain containing 1)
- SOX11 (SRY-box transcription factor 11)
- SPDL1 (spindle apparatus coiled-coil protein 1)
- SPPL2B (signal peptide peptidase like 2B)
- SRGN (serglycin)
- SYK (spleen associated tyrosine kinase)
- TCF3 (transcription factor 3)
- TRAPPC3 (trafficking protein particle complex subunit 3)
- ZNF512B (zinc finger protein 512B)

Down-regulated or lower (98):
- FLAD1 (flavin adenine dinucleotide synthetase 1)
- JMJD7 (jumonji domain containing 7)
- METTL4 (methyltransferase 4, N6-adenosine)
- GFAP (glial fibrillary acidic protein)
- AKAP6 (A-kinase anchoring protein 6)
- ATP2A2 (ATPase sarcoplasmic/endoplasmic reticulum Ca2+ transporting 2)
- CALM1 (calmodulin 1)
- RASGRP2 (RAS guanyl releasing protein 2)
- CLCN7 (Cl-/H+ antiporter 7)
- HLA-DRA (major histocompatibility complex, class II, DR alpha)
- ZDHHC6 (zDHHC palmitoyltransferase 6)
- CASKIN2 (CASK interacting protein 2)
- DPYSL4 (dihydropyrimidinase like 4)
- DCPS (decapping enzyme, scavenger)
- PECR (peroxisomal trans-2-enoyl-CoA reductase)
- GNG5 (G protein subunit gamma 5)
- EYA2 (EYA transcriptional coactivator and phosphatase 2)
- CASP2 (caspase 2)
- ADM (adrenomedullin)
- RPAP1 (RNA polymerase II associated protein 1)
- DUSP4 (dual specificity phosphatase 4)
- ANKRD12 (ankyrin repeat domain 12)
- ECPAS (Ecm29 proteasome adaptor and scaffold)
- ATF5 (activating transcription factor 5)
- KIF17 (kinesin family member 17)
- KCND3 (potassium voltage-gated channel subfamily D member 3)
- CCL18 (C-C motif chemokine ligand 18)
- ACRV1 (acrosomal vesicle protein 1)
- NOC2L (NOC2 like nucleolar associated transcriptional repressor)
- ZSCAN18 (zinc finger and SCAN domain containing 18)
- DRD1 (dopamine receptor D1)
- ABHD2 (abhydrolase domain containing 2, acylglycerol lipase)
- B3GNT3 (UDP-GlcNAc:betaGal beta-1,3-N-acetylglucosaminyltransferase 3)
- CCDC40 (coiled-coil domain 40 molecular ruler complex subunit)
- LDLR (low density lipoprotein receptor)
- BIRC3 (baculoviral IAP repeat containing 3)
- ASCL1 (achaete-scute family bHLH transcription factor 1)
- ETS2 (ETS proto-oncogene 2, transcription factor)
- CDC14B (cell division cycle 14B)
- EP300 (EP300 lysine acetyltransferase)
- ENPP1 (ectonucleotide pyrophosphatase/phosphodiesterase 1)
- DDR2 (discoidin domain receptor tyrosine kinase 2)
- DNAH3 (dynein axonemal heavy chain 3)
- ERGIC3 (ERGIC and golgi 3)
- AKAP17A (A-kinase anchoring protein 17A)
- TMEM230 (transmembrane protein 230)
- NOL3 (nucleolar protein 3)
- ANAPC5 (anaphase promoting complex subunit 5)
- FAM184A (family with sequence similarity 184 member A)
- ADGRB3 (adhesion G protein-coupled receptor B3)
- RABEPK (Rab9 effector protein with kelch motifs)
- NAXD (NAD(P)HX dehydratase)
- DTNA (dystrobrevin alpha)
- MERTK (MER proto-oncogene, tyrosine kinase)
- ZSCAN2 (zinc finger and SCAN domain containing 2)
- ERAP1 (endoplasmic reticulum aminopeptidase 1)
- GINS2 (GINS complex subunit 2)
- CD40 (CD40 molecule)
- FAM163A (family with sequence similarity 163 member A)
- GNA11 (G protein subunit alpha 11)
- KPNA3 (karyopherin subunit alpha 3)
- CASQ2 (calsequestrin 2)
- USP14 (ubiquitin specific peptidase 14)
- BDH2 (3-hydroxybutyrate dehydrogenase 2)
- H2BC12 (H2B clustered histone 12)
- RASGRF1 (Ras protein specific guanine nucleotide releasing factor 1)
- BHMT2 (betaine--homocysteine S-methyltransferase 2)
- ABL1 (ABL proto-oncogene 1, non-receptor tyrosine kinase)
- TBP (TATA-box binding protein)
- MISP (mitotic spindle positioning)
- CD47 (CD47 molecule)
- CCDC33 (coiled-coil domain containing 33)
- CLN3 (CLN3 lysosomal/endosomal transmembrane protein, battenin)
- EPB41L1 (erythrocyte membrane protein band 4.1 like 1)
- CEP135 (centrosomal protein 135)
- EMX1 (empty spiracles homeobox 1)
- EXTL1 (exostosin like glycosyltransferase 1)
- APMAP (adipocyte plasma membrane associated protein)
- AMOT (angiomotin)
- PLXNB2 (plexin B2)
- BMAL1 (basic helix-loop-helix ARNT like 1)
- CACFD1 (calcium channel flower domain containing 1)
- GRB14 (growth factor receptor bound protein 14)
- CDK1 (cyclin dependent kinase 1)
- KIR3DX1 (killer cell immunoglobulin like receptor, three Ig domains X1 (pseudogene))
- LEPR (leptin receptor)
- CACYBP (calcyclin binding protein)
- CSTF1 (cleavage stimulation factor subunit 1)
- DCP1A (decapping mRNA 1A)
- BNC2 (basonuclin zinc finger protein 2)
- ADSS2 (adenylosuccinate synthase 2)
- EXOSC5 (exosome component 5)
- ATOSB (atos homolog B)
- CXCR3 (C-X-C motif chemokine receptor 3)
- DNAJB4 (DnaJ heat shock protein family (Hsp40) member B4)
- MBNL2 (muscleblind like splicing regulator 2)
- SHTN1 (shootin 1)
- CD81 (CD81 molecule)
